Organism: Mus musculus
Source: Enrichr library Ligand Perturbations from GEO
Set type: genes differentially expressed after treatment with a ligand
Resource: http://www.ncbi.nlm.nih.gov/geo/

Up-regulated or higher (338):
Ecrg4, 2010003D24Rik, 2810459M11Rik, Bmerb1, 2900041H08Rik, 4930539C22Rik, 4931419H13Rik, 4933411O13Rik, 5033421B08Rik, Rab7b, 5730564C23Rik, 8030445P17Rik, 9430012M22Rik, 9530013L04Rik, 9530083O12Rik, 9630030I15Rik, A830036E02Rik, Abhd16b, Ache, Acot12, Actn3, Adamts2, Adamts4, Adcy10, Ak5,
Aoah, Aoc1, Apol9a, Aqp5, Arl11, Arsi, Arsj, Art1, Asap3, Atcay, Atp6v0a4, Aurkb, AY074887, Bbox1, BC048679, Bex1, Bglap, Bmp1, Bmper, Bub1, C130051G18Rik, C1qtnf1, C1qtnf3, C1qtnf5, C1qtnf6,
Cacng1, Cacng5, Ca5a, Ccdc184, Ccdc80, Cckar, Ccl12, Ccl7, Ccl8, Ccn4, Ccn5, Cd209a, Cd209c, Cd248, Cd276, Celf3, Celf4, Cenpi, Cfap144, Cgref1, Chit1, Chrna3, Chrnd, Cibar2, Cilp,
Cimip2b, Ckap2l, Ckm, Ckmt2, Clec11a, Clec4d, Clec4n, Col11a1, Col16a1, Col1a1, Col1a2, Col2a1, Col3a1, Col5a1, Col5a2, Col8a1, Col8a2, Colec10, Comp, Cplx1, Cpz, Creb3l3, Crlf1, Crmp1, Cryba1,
Csf3r, Cthrc1, Ctsk, Cuzd1, Cyp2a22, Cyp2c54, Cyp2f2, Cyp8b1, D030005H02Rik, D130043K22Rik, Radx, Dcstamp, Ddah1, Ddc, Ddit4l, Depdc1a, Dgkk, Diaph3, Dio3, Dio3os, Disp2, Dkk1, Dlgap3, Dmp1, Dnajc22,
Dnajc6, Dnase1l3, Dpep2, Duox1, Duxbl1, Dync1i1, Dynlt4, E030002G19Rik, Efcab10, Efemp2, Entpd3, Epha3, Ephb2, Ephb3, Epyc, Esm1, F5, Fam167b, Fap, Fbln1, Fbn2, Fcgr1, Fcgr4, Fgf18, Fgf21,
Fkbp11, Fmod, Fndc1, Foxa1, Foxj1, Frzb, Fst, Fstl1, Galr2, Gap43, Gdap1, Gdf2, Gdf6, Gjb4, Gjb5, Gldc, Gscdt, Gm11992, Zfp469, Gm9767, Gpr158, Gpr88, Gria1, Gxylt2, H19,
Hand1, Hapln4, Hhipl1, Hoxb9, Hpca, Hs3st2, Htr3b, Htr7, Htra4, Igf1, Igfbp2, Il6, Ina, Itga11, Jsrp1, Kcnmb4, Kcnmb4os2, Klkb1, Klrb1b, Kmo, Leap2, LOC102633540, Lox, Loxl2, Loxl3,
Lrrc15, Lrrc25, Lrrc4c, Lrrc55, Ltbp2, Lum, Macc1, Map4k3, Mast1, Matn3, Matn4, Mctp2, Mdk, Mei1, Mfap2, Mgarp, Mmp14, Mmp2, Ms4a7, Mtcl3, Muc13, Mup5, Mup6, Mybpc1, Mybph,
Myf6, Myh4, Mylpf, Myl2, Myot, Myoz1, Nap1l2, Nefh, Nek5, Nr0b1, Nr1i2, Nr1i3, Nrcam, Nrip3, Nxpe5, Odad4, Or2g1, Or7a42, Olr1, Pbp2, Pcolce, Phox2b, Phyhip, Pirt, Pla2g2e,
Plk5, Plod2, Ppfia3, Ppic, Prickle1, Prnd, Prrx2, Prss35, Prss46, Ptgfrn, Ptx3, Pvalb, Pycr1, Rab3b, Ren1, Ren2, Resp18, Rgs16, Rhbg, Rnf138rt1, Rnf208, Saa3, Sack1e, Scg2, Scg5,
Serinc2, Serpina7, Sfrp1, Sfrp2, Sfrp4, Shroom1, Slamf9, Slc17a2, Slc17a4, Slc35d3, Slc6a2, Slc7a2, Slitrk1, Smim3, Smtnl1, Socs7, Sparc, Spink2, Spon2, Srpx2, Ssc5d, Sstr2, St8sia3, Stag3, Stra6l,
Styk1, Sult4a1, Syt4, Tfpi2, Thbs1, Thbs2, Timp1, Tmem119, Tmem130, Tmem145, Tmem179, Tmem45a, Tmem54, Tmod4, Tnfrsf11b, Tnfsf8, Tnk1, Tnmd, Tnn, Tnnc2, Tnni2, Tnnt3, Trem2, Ttc9b, Ttpa,
Ugt2b35, Vmo1, Vsig4, Wdr17, Wfdc12, Wfdc17, Wfdc21, Wnt10b, Wnt7a, Xirp2, Zcchc12, Zfp775, Zfp941

Down-regulated or lower (262):
Pygm, Ppbp, Klhl38, Lrrn4, Thsd4, Kif12, 3110001I22RIK, Wfdc2, Fam47e, Degs2, Tal2, Limch1, Gm16485, Zfp354b, Fmo3, Clec1b, Birc2, Svs5, Snorc, Ell3, Ces1c, Gm14023, Zfp119a, D630004D15RIK, C330006P03Rik,
Ces3b, Elfn2, Inka2, Unc93a, Acsm2, B130021B11Rik, Zfp715, Tbx18, Slc22a6, Slc5a2, Gpm6a, Scin, Or5t5, Relch, C230035I16Rik, Sgk2, Gtpbp10, 2010001K21Rik, Gc, Atp6v1c2, Mylk4, Plek2, F12, Wfdc15b, 4931432P07Rik,
Kcns3, Acvr1c, Kbtbd13, Ranbp3l, Idi2, Ppp1r3c, Chmp4c, Rbm24, Mug2, Cd1d2, Stk26, Map3k7cl, S100a8, Alkal2, Or14j7, Igfbp1, Cyp3a41a, Dnase1, 9530006C21Rik, 9530026P05Rik, Spint2, Igkv14-111, Nxnl1, Cubn, Asb2,
Pwwp3b, Mbd2, Phkg1, Gjd2, Stfa2l1, Tspan10, Zfp677, 4930477O03Rik, B230114P17Rik, Luzp2, Fgf13, A230107N01Rik, Cldn34c1, Rrad, Trappc13, Klk1b5, Popdc2, Pdzrn4, Slc22a2, Bbs1, Fga, Asb9, Mark1, Or4g17, Fut4,
Klk1b27, Nlrp1a, Ptp4a1, Mirt1, Zfp831, Fcmr, Ifnlr1, 9330153N18Rik, Asprv1, Dmxl1, Ambp, Cap2, Ucp3, Igh-V10, Ugt3a1, Kap, Cav2, Kcnj1, Gipc2, Tceal1, BC117090, P2rx1, Corin, 4930573O21Rik, Cltrn,
Ly75, Vstm2b, Prdm16os, Atcayos, Alox15, Actc1, Crct1, Slc27a5, Prg3, Rnls, Tmem47, Tmigd1, Rbpms, Bpifa1, Ipcef1, Rnf182, Tcp10c, Zfp229, Cd69, Arc, Serpinb10, Nrn1l, Umod, Slc4a4, Cyp2a5,
Apoh, P2ry12, Kcnab1, 1700018M17Rik, Cdh16, Gja6, Rad54l2, Klk1b1, 2310001K24Rik, A430036H03Rik, Ms4a1, Lgr6, Mug1, Myl7, Hipk3, Hamp, mt-Nd4l, Tnfrsf13c, Nexn, Bche, Slc34a3, Calb1, Grm3, Npy1r, Wdr93,
Apoa2, Fbxl22, Zfp879, 9330159M07Rik, 9930111J21Rik2, Cyp2b10, Slfn1, Cecr2, 5430411C19Rik, Znrf3, Lck, Sell, Pip5k1b, Acot4, Sgcg, Akr1c21, Slc6a19, 9430047L24Rik, Nr1d1, Eppk1, Lrp2, Sh3rf2, Pln, Mettl5os, Miox,
Popdc1, Fgg, Pdyn, Zfp53, Lhx8, Mmp8, Gimap4, Fgd4, Tgm4, Spib, Hspa1l, Slc15a2, Serpinb2, Vip, Klk1, Sgca, Svs6, AI605151, Lratd1, Svs4, Gp9, Slc34a1, Tmem71, Nfe2, Shq1,
Fundc2, Tlcd4, Mmp7, Siah1a, Nr1d2, S1pr4, Hsh2d, Cxcr2, Slc22a3, Vmn2r84, Slc22a1, Stum, Hspa1a, Syde2, Tafa1, Ggt1, Cd3g, Glycam1, Iglc3, Ppef1, Fam169b, Txlnb, Rgs18, Pygo1, Pgpep1l,
Bfsp2, Mlc1, Klhdc1, Slamf6, 9130214F15Rik, Npnt, Kcnmb1, Adh7, Fam81a, Fbxo30, Epm2a, Cpe

Gene list: angiotensin II_mouse_suprarenal aorta_GSE17901_ligand:261
Study: GSE17901
